BRD-K09499853_KU 0060648 trihydrochloride_AGS_6.0_h_10.0_um
Homo sapiens, Harmonizome dataset LINCS L1000 CMAP Signatures of Differentially Expressed Genes for Small Molecules

Set type: small molecule perturbation
Association: gene-small molecule associations by differential expression of gene following small molecule perturbation
Measurement: gene expression by L1000 assay

Increased expression (90):
1060P11.3, ACKR3, ADD3, AKR7A3, ALB, ALDOC, ANPEP, AOX1, ARHGEF3, AZGP1, BMP4, BNIP3L, BSG, BTG1, CA2, CALM1, CCDC92, CCNG2, CHI3L1, CITED2, COL11A1, COMP, CPB1, CRABP2, CRIP2,
DDX17, ENPP2, FBXO21, FDFT1, FOXN3, GATA6, GLRX, GNS, GSDMB, H1-2, H2AC6, H2BC12L, H2BC21, H2BC5, H3C10, HBP1, HSPA6, ID2, IDI1, IFI6, IGFBP2, IGFBP5, INSIG1, IQGAP1, ITGA7,
KDM3A, MAN1A1, MMD, MSMO1, MTSS1, MXI1, MYBL1, NBPF10, NDRG1, NR2F1, OGA, PAPSS2, PCK1, PCK2, PEG10, PLA2G2A, PLEKHF2, PNRC1, PRRC2C, RAB11FIP1, RARRES2, RB1CC1, RCBTB2, REG1A, REG3A,
ROGDI, RTN2, SCD, SLC6A8, SNX2, SOX4, SQLE, SRGN, TMT1A, TPD52, TRIB2, TUBA1A, UBE2B, YWHAZ, ZFP36

Decreased expression (72):
POLE2, ELK3, ICAM2, PLBD1, CD59, INTS3, COCH, NIP7, RRP15, TRIP6, HOPX, MAPK13, XIST, NUP98, PRMT1, TLCD3A, UTP18, AKR1C3, NGRN, SRPRB, YARS1, GRWD1, SEPTIN9, OXA1L, SPRY2,
RRP8, RPP40, TIMM9, MXRA7, SHCBP1, MRPS30, FABP5, DUS1L, ASAH1, GPRC5A, SORBS3, GTF3A, HMGA1, MFHAS1, DDX39A, DKK1, ARMCX6, EMP3, STEAP1, FOSL1, IGKV1-5, JADE2, MRPL12, NOP16, IGFBP4,
TMEM109, IGFBP7, PUDP, NPY, PCCB, RPIA, ERBB2, NME4, HACD1, FKBP11, IGL, MRPL23, ZNF512B, NME1, AARS1, PTGS2, TCIM, SPR, FHL2, LTF, IGKC, ITM2A
